PSORS1C2
Homo sapiens, CM4AI KOLF21J CRISPRi Gene Perturbation Atlas, Harmonizome

Up-regulated genes (287):
CIMIP2C, HES3, ARHGEF19, ANGPTL8, STOML3, PRODH, ZNF703, CASS4, NUP62CL, ICAM2, UBE2QL1, KISS1, PMP2, PGAM2, ARSH, ACAN, NUDCD1, PCDHB11, IDO1, HRCT1, ZACN, NTRK1, LGALS12, C5AR2, CHMP4A,
ENHO, YWHAH, DNER, KCP, NUDT21, CFB, ANO2, TEX12, SMIM38, MAPKAP1, NCOA2, SLC22A16, PILRA, WBP2NL, CHRM4, DCT, LYG2, CRHBP, GJD2, OPN4, ULBP1, PDZD7, FHIP1B, ZNF705D, HES7,
SNAI1, CCNA2, ADH1A, KRT17, SP100, WNT2, RIOK3, TNFSF4, NFATC2IP, CABCOCO1, MC1R, H2AC1, CHIT1, SPMIP7, PITX2, SCN2B, GRIA3, CCN2, FAM237A, ZNF277, F2, CPA2, CLCF1, SPATA22, S100B,
SRP54, EYA4, SCN3B, CD8A, ITGB7, LHFPL6, EQTN, ZMAT2, BEX4, TMEM127, GGN, HBP1, C12orf71, RPEL1, CIMAP2, HCRTR2, SLCO6A1, PMPCB, MUC1, SPTSSB, FGF10, ACSBG2, CAMTA2, IAPP, KCNA7,
SAMD15, TMCO2, SLITRK1, MRAP, ABCA8, SPRN, TEX36, CRNKL1, THNSL2, ATP6V0A2, NAPEPLD, SPCS1, EPS8, H3-7, GATA4, CEP295NL, ASIC4, CSTA, TMC3, NRSN1, C4orf50, GJA9, HUNK, ZSCAN4, SLC22A10,
PRR29, ASPDH, MYCT1, MESP1, DCST1, TRIM3, MINDY4B, AKAP14, TRIM55, LY6L, LHX5, ADAM18, KCNK9, ADAMTS17, PCDHA6, GJB1, TSGA13, GNGT1, NANOGNB, VEPH1, LDLRAD2, TCAP, HPS4, OR56A4, MRPL19,
TRIM10, RPS6KA4, CDK6, PCDHGA12, HBA1, PCDHA2, MS4A15, OR10A2, CD79A, GLT6D1, OCM, CLEC18C, EXOC6, FRK, CHD1, LGSN, GLT8D1, NCR3LG1, BRMS1L, CHAC2, ZNF580, MS4A4E, BSND, GPR35, HAO2,
GJB7, NLRP11, CNTNAP4, GARIN1A, KCNJ5, UBE2G2, IFNK, NIPAL4, ATP13A5, HHIPL2, ZC3H12D, MYOZ1, PLPPR4, CLCC1, AFF1, C20orf204, FAM90A26, CSAG3, CCDC92B, SLC17A8, CATIP, CLEC14A, PLK5, CCN5, UBQLN3,
SLC34A2, TMPRSS6, EPB42, PTGER4, CKAP2L, FKTN, PRPF19, CCDC13, GRIN2A, PLCD4, GPR83, TMEM86A, SLC15A5, FAR1, KIZ, ANKIB1, ST6GALNAC1, CFAP73, PSORS1C1, SPAG4, NR1H4, CMPK2, NOTCH2NLB, SMPX, TLE7,
MAP1LC3C, CA5A, LVRN, CCDC85A, FAM167A, TACR2, SEC23IP, SLC6A1, PHOSPHO1, CASR, OR13A1, SERPIND1, GAD1, KRTAP2-3, GPR37L1, RNF5, MISP, NREP, MLLT1, KLHL35, HELT, CD5, CDK1, SELL, C11orf58,
GATA3, KHDC3L, DEFB108B, CTAG2, RAB7B, OLIG2, GPR85, VIRMA, OTOA, FAR2, ZNF593OS, CFAP69, CREM, TMEM121, CD70, ADAM8, APEX2, PRSS21, ACOT2, COXFA4L3, SMIM17, CLCN1, ATRX, OR9Q1, IFNE,
ALOX15B, GDA, CDK20, GBA1, KCNJ15, SIAH2, RANBP3L, NOL3, TCP11L2, UTS2R, RBBP6, TAS2R13
